Organism: Homo sapiens
Source: KnockTF
Method: differential expression after knockdown or knockout of a transcription factor or cofactor; direction is not given

Most changed genes, in the source's order (500):
HMGA2, MX1, RSAD2, IFIT1, SLC25A18, MECOM, CMPK2, SCG5, OAS1, TMEM87B, CYP4F3, CNIH3, SUSD5, STRADB, XAF1, IFI6, STC1, TGFBR2, PPA1, EMP1, SERPINB7, IRF7, FKBP14, TMCO1, SCD5,
CXCL11, SOD1, UBE2C, PDGFRL, TIAM1, MDK, IFITM1, MMP7, SLC35B1, IFI44L, CREB3L1, UFC1, ZG16B, MALL, PCYOX1, LOC100132891, GPR87, PLAAT3, DKK3, IFFO2, CHI3L1, TMEM200A, DERA, HTRA1, IFIT3,
CYP4F2, ASB2, DCK, MLEC, CST2, DEPDC1, SAMD9L, CDK8, SERP1, WDHD1, DNER, IFI27, TMEM45A, SAMHD1, CAPN2, SLC40A1, MCM10, IGFBP7, TFAP2C, IFI44, ISG15, CPOX, MRPL36, SLC39A6, RARRES1,
EGFR, WIPI1, ATP6V1A, TP63, SERPINB2, PRSS3, SLC2A3, AMDHD1, LRBA, ETV1, TDG, BEAN1, GPRC5A, FGF20, GLIPR1, GJB2, TFAM, GPR180, BNIP3L, IFIT2, KAT2B, LGR4, EDNRA, RERG, PPP2R2C,
PGM2L1, EPSTI1, USP18, DIO2, ZCCHC24, RNF149, ALDH1A1, EPHB6, AP2M1, ADGRF4, NMRAL2P, AIDA, CCL20, RGS17, HHIPL2, IFI16, SEMA3E, IL17RB, CTBP2, KREMEN1, FBXO16, TNFRSF11B, DUSP6, CCNY, BEND6,
BPNT2, TMEM14C, FRK, SERPINA3, TMEM14B, PARP9, BMPER, RAP1GAP, IGFBP4, NR0B1, RGS4, NT5E, PGK1, NEIL3, B3GALT6, PSME3, PIMREG, MAP2K1, DHFR, MEG3, ZNF702P, ADAM8, HJURP, GABARAP, AKAP12,
LMNB1, LIPH, FNDC3A, PPAT, DNAJB6, STT3B, DIPK1A, PRSS2, INSYN2A, RABL3, MAMLD1, IL1A, VLDLR, UNKL, DECR1, TMEM38B, IL6, SLC2A10, IRF9, PTGS2, IGF2BP2, LOC730101, RIGI, THBS1, MAP2,
FAM8A1, PNMA2, MTCH1, DSCC1, OSGIN2, GCC2, ZNF585B, RRAGA, ZNF488, SLC2A12, SKP2, ITGA3, FAM171A1, RPS6KA2, SURF4, RRAS, PLAG1, RASSF4, CMTM6, NGEF, ERO1B, SLC25A22, GCLC, CHRM3, GRPEL1,
KITLG, CASD1, PKP2, LYSMD2, MARCKSL1, SLC31A2, RNF135, EVI2B, PALMD, RASSF3, ZNF271P, PLOD2, PEX39, ZNF615, YIF1B, CDH11, MMP16, TGFB1, MED30, GOPC, PLIN2, LIX1L, DYNLT3, SKA1, TRIM6,
HMCN1, NOG, STYK1, APLP2, BAMBI, EEF1A2, E2F8, PLEKHA7, ITGB8, SAMD3, ODAPH, SDF2L1, ICAM2, DOCK11, RNASE4, SAMD9, TSPAN7, KCNK6, NECAP1, ADAM12, FUT8, NCF2, GALNT5, CCN3, SLC7A7,
RHOQ, TSPAN5, ZNF267, BTBD3, CABYR, CCDC77, SCG2, ZC3HAV1L, DIRAS3, CLNS1A, NMD3, ITGA6, ST3GAL5, JAZF1, TMSB4X, CXCL10, ELK3, SOAT1, TDP2, MFGE8, SLC7A2, PFN2, MATR3, NPR3, CSRP1,
BRIX1, CCNE2, NDFIP2, SLC38A7, SLAIN2, PBK, LRRC34, ZNF474, MNS1, RRM2, KCNN4, KIAA2013, ANPEP, PDCD1LG2, TMEM268, KCNMA1, RASD2, SSH1, HAS3, RFXAP, PRC1, LSM1, ATAD2, HMGB2, ATP5MK,
LY96, RCOR1, MACROH2A1, HMMR, CREB3L2, ARL6IP6, DGKI, PPP1R1C, IL1RAP, MRC2, NEK4, GPR19, DYNLT2B, CDK1, FHL1, SNAP91, LAMC2, SPOCK1, TGFBR1, TOR1AIP1, ADGRL4, SRXN1, FKBP5, ATP10D, GOLPH3L,
NDRG1, SNRNP27, OXTR, JAM3, CYP2J2, NDP, CDK6, IFIH1, CCNA2, MYH10, CTAG2, MET, ABAT, ZNF415, WIPF1, CRIP2, CTHRC1, PLPPR4, AURKB, STC2, MRPL51, UBE2L6, ACYP1, ZNF630, ANKRD13A,
MNAT1, CCDC34, PLEKHH1, SLC5A3, IL6ST, RPS6KB1, NRP2, POP1, P2RX4, NUF2, NPAS3, HKDC1, PDK4, ZHX2, PC, DEFB1, SESN3, CDC20, DDX60L, HFE, MAD2L1, CEP55, KLRC3, FANCI, NRP1,
VCL, GINS4, PLCB4, SGCE, LINGO2, ANG, SSRP1, B4GALT6, NIPSNAP3A, NEK2, FGF5, PLA2G15, ARID3B, DCAF12, SLCO2A1, PPL, MELTF, UBE2H, PIGC, ZNF614, SPC25, ERCC6L, DNTTIP1, AP1S3, TXNDC15,
IL1B, EIF4E3, CDCA3, KIF23, PLPP3, CD14, CD274, MLF2, HMGCS1, DUSP1, F2RL2, GFOD1, CHORDC1, CCNYL1, RDM1, COXFA4L3, RHOB, AFG2A, RAB11FIP1, FAM13A, PRAG1, PPP2R5A, ANXA9, LCLAT1, MOV10,
PPP1R3C, TIMP1, C1QTNF1, COL21A1, LOX, FCHSD2, LMTK2, TXNDC11, PCLAF, MANEAL, SFN, DYNLL2, GSTZ1, DLC1, IRS1, ABCC1, NDC80, KIF14, OAS3, TIPIN, ARHGEF6, ANTXR1, C19orf33, CENPW, BRI3BP,
CENPK, USP16, TRIM14, TMEM156, LEAP2, STK40, BCL2L11, PLAU, TTF2, SH3RF3, EXOSC6, PA2G4, TMC6, EFNA5, FAM13C, B3GNT1, LTBP1, C18orf54, DPP4, ZNF432, PFAS, LGALS1, CIMAP1C, PXDN, CA12,
TMEM17, SUPT4H1, BUB1B, EZH2, LIFR, TSTD1, RNASEH2A, DCAF17, DCAF6, GCLM, ARPC1B, ZCCHC14, PPIL1, ACOT4, TEX9, RGS2, SPINT2, UCP2, FIRRM, ZNF165, DDIT4, DEPP1, PABIR2, MBLAC2, GPNMB

Perturbed factor: RUNX1 (DataSet_01_22)
